# DEPDC1

Organism: Homo sapiens
Source: CM4AI KOLF21J CRISPRi Gene Perturbation Atlas, Harmonizome

Up-regulated genes (220):
ACSM2B, ADAM18, AGR2, ANKRD33, ANKRD53, AOC1, ARPP21, ASB9, ATP13A5, BATF2, BDKRB1, BEST3, BHLHA9, BHLHE22, BIRC2, C1QTNF9, C4B, C8orf48, C9orf50, CALHM5, CAMK2A, CARMIL3, CCDC9B, CD8B2, CDC20,
CDC20B, CDH17, CDK10, CDK20, CEACAM16, CELA1, CERS3, CFAP45, CHRD, CLEC9A, CMTM8, COPE, CPA2, CRYBB3, CSPG4, CTAGE9, CTXN2, CXorf65, CYP26B1, CYP8B1, CYSLTR2, DENND2A, DGAT2L6, DNAJC1, DPEP2NB,
DRC7, EEF1B2, EHD1, EHF, ELAVL4, ERFL, ESPNL, EXOC1L, EXOC3L1, EZHIP, FAM107A, FAM153A, FAM161A, FAM163A, FAM167A, FAM181B, FAM209A, FAM221B, FCMR, FUT1, GABRR2, GALM, GATA5, GATAD2A, GCM2,
GDPD4, GLIPR1L2, GOLGA3, GTF3C5, HGD, HIGD2B, HIPK4, HRG, HSD17B13, IHH, IL17B, IL1RN, IL40, IL5, INSYN1, IPO5, ITIH2, JPH1, KCNA1, KCNN4, KIAA1755, KISS1, KLHDC8A, KRT18, LAMTOR3,
LGALS4, LGALS7B, LIPN, LPAR5, LPO, LRRC25, LRRC72, MAG, MAN1A1, MAPKAPK3, MC5R, MFNG, MIXL1, MLF1, MMP10, MNX1, MOG, MPP4, MS4A12, MS4A15, MYADML2, NCR3, NGB, NOD2, NOTCH2NLB,
NPR3, NR0B1, NT5DC4, ODAD1, ODF2L, OLFM4, OR52A5, OR52P1, OR7C1, OXT, PAPOLG, PCDHAC2, PCDHGB1, PDC, PF4V1, PHOSPHO1, PINLYP, PNLIPRP1, PNMA6F, PODXL, PPT1, PRAP1, PRSS22, PRSS55, PTGFR,
PTH2, PTK6, PTPN20, PXT1, PXYLP1, RAB40AL, RASA4B, RBM24, RBPMS, RD3, RFPL2, RLIM, RND2, RRAD, RXRG, S100A14, S100Z, SCARA5, SCIN, SCN10A, SEC61A2, SECTM1, SERPINB3, SFTPD, SHLD1,
SLA2, SLC16A6, SLC25A20, SLC46A2, SLC4A1, SLC5A9, SMIM38, SMPD1, SNTN, SNX31, SOX30, SPAG6, SPATS1, SPCS3, SRD5A2, TDRD9, TECTB, TEX53, TLCD3B, TMED6, TMEM132D, TMEM245, TMEM248, TMEM40, TMEM94,
TMPRSS6, TRIM10, TRIM55, TTC22, TTC36, TWIST1, UGT2B4, USP20, USP39, VWA3B, WASF3, WEE2, WFDC9, WNT5A, ZNF134, ZNF396, ZNF66, ZNF703, ZNF835, ZSWIM5
